Organism: Homo sapiens
Source: CM4AI KOLF21J CRISPRi Gene Perturbation Atlas, Harmonizome

Up-regulated genes (298):
ABCC6, ABHD14A, ACAN, ACAT2, ACTR6, ACVR1C, ADAM7, ADAMTSL5, ADGRA2, ADGRB1, ADGRD2, ADGRE3, ADH4, AGAP3, AIPL1, AKAP6, ALG10, ANGPT4, ANGPTL1, ANKRD31, ANKRD65, ANXA9, APCDD1L, AQP11, ARHGEF25,
ARHGEF33, ATAD3A, ATF3, ATP6V1G2, BAG3, BCDIN3D, BOC, BTG2, C12orf60, C16orf86, C17orf78, C19orf38, C1orf105, C1orf167, C8orf48, CAPN9, CBLIF, CCDC144A, CCDC30, CCDC61, CCDC62, CCDC7, CCNA1, CCR3, CD160,
CD163L1, CD200R1, CD4, CD53, CD79B, CDKN2D, CENPB, CEP135, CERS3, CFAP300, CHRNB1, CIROZ, CLC, CLDN15, CLDN4, CMBL, COL28A1, COL6A6, COMMD8, COPS3, COX6A1, CPO, CRELD1, CTF1, CTHRC1,
CUL9, CXCL2, CYB5B, CYP2A13, CYP39A1, CYYR1, DAZL, DCHS1, DCST2, DGKI, DGKQ, DMXL1, DNAAF3, DNAH1, DSCAM, ECT2L, EFCAB5, EIF4E1B, ELAPOR1, ELMOD1, ENKUR, ENPP6, ESRP2, ESRRB, F11,
F13A1, FBLN7, FBRS, FCGR2A, FCMR, FER1L5, FGF14, FIZ1, FKBP1A, FNDC4, FOXL2, FRMPD1, FSTL5, GAB3, GABRA4, GABRQ, GDF3, GJB5, GPR179, H3-7, H4C6, HCRT, HELZ2, HEMK1, HEPHL1,
HIGD1B, HNF4G, HTD2, HUS1, IER2, IGSF6, IL12A, IMPA1, INSL6, ISYNA1, ITGA3, JAK3, JRKL, KBTBD4, KCND1, KCND3, KCNE3, KCNH5, KCP, KIF20B, KIFAP3, LAMB3, LCN2, LGALS1, LGALS3,
LGR6, LMAN2, LNPEP, LOC124903372, LPAR6, LRIG2, LRRC37A, LRRIQ1, MAIP1, MAP3K8, MAPK7, MAPK8IP2, MASP1, MCOLN3, MED8, MEF2C, MEGF8, MICAL2, MIDEAS, MOB3A, MOB3C, MOGS, MRPL11, MRPS18C, MSH4,
MUC15, MYCL, MYH7B, NHLRC4, NIPAL4, NLRP14, NPHP1, NPIPA5, NPIPB6, NPPC, NPTXR, NR1H2, NR1H4, OR2A25, OR2A5, OR52E4, OSCP1, OTUB2, OTUD6A, PAEP, PCDHGC3, PCNA, PCSK4, PEX16, PEX6,
PGBD4, PHLDA3, PITPNM1, PKLR, PLK3, PLN, PLPPR2, PPIA, PPIL2, PRB1, PRKRA, PROKR2, PRPF39, PSORS1C2, PUS7, PXDN, QRFPR, RASA4, RASL12, RAVER2, RGPD8, RGS19, RGSL1, RLN1, RLN2,
RNF207, RNF31, RPP14, RUNX3, S1PR1, SAR1B, SCN7A, SEC14L6, SEPTIN1, SERPINB8, SH3KBP1, SHISAL2A, SLA, SLC16A3, SLC17A3, SLC25A20, SLC25A28, SLC25A30, SLC41A2, SLC47A1, SLC4A9, SLC6A11, SMIM10L2B, SMIM18, SMOX,
SNAI2, SNAP91, SPATA18, SPATC1, SPINK13, STARD6, STOML1, SVOP, SYNJ1, TAC3, TAX1BP1, TDRD7, TLCD2, TMC4, TMED1, TMEM229B, TMEM272, TNC, TOR3A, TOX2, TRIL, TSC22D4, TSLIG3C, TSPAN11, TSPAN16,
TSPEAR, UAP1L1, UPK1B, UPK3A, USP10, VEGFD, VMA12, VSTM4, WDR93, XPO7, XRCC5, YPEL4, ZC3H18, ZFP57, ZMYND10, ZNF287, ZNF408, ZNF491, ZNF585A, ZNF622, ZNF674, ZNF853, ZUP1

Silenced gene: CCDC174
